gramine-3999
Homo sapiens, Harmonizome dataset CMAP Signatures of Differentially Expressed Genes for Small Molecules

Set type: small molecule perturbation
Association: gene-small molecule associations by differential expression of gene following small molecule perturbation
Measurement: gene expression by microarray

Increased expression (99):
- DNAJB12 (DnaJ heat shock protein family (Hsp40) member B12)
- SCAF4 (SR-related CTD associated factor 4)
- SSTR2 (somatostatin receptor 2)
- PGM5 (phosphoglucomutase 5)
- VGF (VGF nerve growth factor inducible)
- CYP1B1 (cytochrome P450 family 1 subfamily B member 1)
- EXOC7 (exocyst complex component 7)
- CDH5 (cadherin 5)
- THBD (thrombomodulin)
- POU2F2 (POU class 2 homeobox 2)
- CD27 (CD27 molecule)
- TJP3 (tight junction protein 3)
- ANP32A-IT1 (ANP32A intronic transcript 1)
- TNFSF4 (TNF superfamily member 4)
- CYTH1 (cytohesin 1)
- VIPR2 (vasoactive intestinal peptide receptor 2)
- SGSM2 (small G protein signaling modulator 2)
- KIF13A (kinesin family member 13A)
- GAL3ST4 (galactose-3-O-sulfotransferase 4)
- FASTKD4 (FASTK mitochondrial RNA regulator 4)
- USP29 (ubiquitin specific peptidase 29)
- SPANXC (SPANX family member C)
- A1CF (APOBEC1 complementation factor)
- CEP295 (centrosomal protein 295)
- KISS1 (KiSS-1 metastasis suppressor)
- TBC1D2 (TBC1 domain family member 2)
- SMAD4 (SMAD family member 4)
- PCDH1 (protocadherin 1)
- TM2D1 (TM2 domain containing 1)
- MASP1 (MBL associated serine protease 1)
- RPL10L (ribosomal protein L10 like)
- HGD (homogentisate 1,2-dioxygenase)
- NFX1 (nuclear transcription factor, X-box binding 1)
- ZMYM2 (zinc finger MYM-type containing 2)
- SERPINF1 (serpin family F member 1)
- SLC44A1 (solute carrier family 44 member 1)
- WNK1 (WNK lysine deficient protein kinase 1)
- FGF1 (fibroblast growth factor 1)
- CYP1A1 (cytochrome P450 family 1 subfamily A member 1)
- ACVR1B (activin A receptor type 1B)
- PPIA (peptidylprolyl isomerase A)
- PIK3CB (phosphatidylinositol-4,5-bisphosphate 3-kinase catalytic subunit beta)
- HOXD13 (homeobox D13)
- THNSL2 (threonine synthase like 2)
- FZR1 (fizzy and cell division cycle 20 related 1)
- NRP2 (neuropilin 2)
- SAA3P (serum amyloid A3, pseudogene)
- KLK12 (kallikrein related peptidase 12)
- RPL35A (ribosomal protein L35a)
- ASAP1-IT1 (ASAP1 intronic transcript 1)
- TLX2 (T cell leukemia homeobox 2)
- MARS1 (methionyl-tRNA synthetase 1)
- LOXL3 (lysyl oxidase like 3)
- SMPX (small muscle protein X-linked)
- NPFF (neuropeptide FF-amide peptide precursor)
- APBB2 (amyloid beta precursor protein binding family B member 2)
- AFDN (afadin, adherens junction formation factor)
- PCK1 (phosphoenolpyruvate carboxykinase 1)
- CHRNA9 (cholinergic receptor nicotinic alpha 9 subunit)
- TCEAL2 (transcription elongation factor A like 2)
- NFATC3 (nuclear factor of activated T cells 3)
- AURKA (aurora kinase A)
- IFNA8 (interferon alpha 8)
- RHOBTB3 (Rho related BTB domain containing 3)
- MAP2K5 (mitogen-activated protein kinase kinase 5)
- TTC9 (tetratricopeptide repeat domain 9)
- DPY19L1 (dpy-19 like C-mannosyltransferase 1)
- FLT1 (fms related receptor tyrosine kinase 1)
- FBXO40 (F-box protein 40)
- MRAS (muscle RAS oncogene homolog)
- OR10C1 (olfactory receptor family 10 subfamily C member 1)
- MFHAS1 (multifunctional ROCO family signaling regulator 1)
- TNFRSF25 (TNF receptor superfamily member 25)
- LRRC40 (leucine rich repeat containing 40)
- CD2 (CD2 molecule)
- LARP7 (La ribonucleoprotein 7, transcriptional regulator)
- CCDC9 (coiled-coil domain containing 9)
- ASPHD1 (aspartate beta-hydroxylase domain containing 1)
- SIGLEC8 (sialic acid binding Ig like lectin 8)
- RABGAP1 (RAB GTPase activating protein 1)
- GSTCD (glutathione S-transferase C-terminal domain containing)
- BAIAP3 (BAI1 associated protein 3)
- RNASEH2B (ribonuclease H2 subunit B)
- CEACAM6 (CEA cell adhesion molecule 6)
- MAGEA5P (MAGE family member A5, pseudogene)
- SGCD (sarcoglycan delta)
- LTB4R (leukotriene B4 receptor)
- CFDP1 (chromatin remodeling protein CFDP1)
- AREG (amphiregulin)
- KLRB1 (killer cell lectin like receptor B1)
- BTBD18 (BTB domain containing 18)
- SLC5A1 (solute carrier family 5 member 1)
- TUT4 (terminal uridylyl transferase 4)
- RPS4Y1 (ribosomal protein S4 Y-linked 1)
- PIK3R4 (phosphoinositide-3-kinase regulatory subunit 4)
- IL11 (interleukin 11)
- CDC42 (cell division cycle 42)
- CST1 (cystatin SN)
- MATN3 (matrilin 3)

Decreased expression (98):
ALOX15B, ANKZF1, ARHGAP22, ARID3A, ARMCX4, ATXN2, B4GALNT1, B9D2, BFSP1, BST1, CATSPERZ, CBX8, CHAC1, CINP, CLCN5, CLN6, CLUHP3, CNGB3, CYP7B1, DDN, DENND2D, DMTN, DNAL4, EFNB1, EMP3,
EPN1, EYA3, FBXL15, FBXO2, FRS3, GJA9, GNL1, HHAT, HROB, HSF2BP, IFI6, IFNA14, IKZF5, IL12RB1, ITGAL, ITPKA, KHDRBS2, KLHL36, KMT5A, KRT33A, LYL1, LYPD3, MANBA, MMP10, MRNIP,
NAA80, NAALAD2, NAG18, NLGN1, NUDT6, ONECUT2, ORC1, PALMD, PAX9, PCYT2, PDE6B, PIGZ, PIP, PLEKHF1, POLH, PPP2R1A, PTGES2, RAB3IL1, RGCC, RNF126P1, RNF2, RSPH14, S100A3, SGTA, SLAMF7,
SLC18A2, SLC9A5, SSTR4, SUGP1, TAGLN3, TESPA1, TFAP4, TIMP4, TINAGL1, TNFSF9, TNNI3, TRABD, TSNAXIP1, TUT1, WDR25, WFDC2, ZFHX3, ZNF205, ZNF268, ZNF358, ZNF574, ZNF747, ZNF816
